Organism: Homo sapiens
Source: ChEA3 benchmark signatures
Content: genes that go up after a single transcription factor is knocked out, knocked down or overexpressed (GEO study)

Genes (142):
GLIPR2, FGR, VIM, SQSTM1, IER3, MMP9, TXN, SDCBP, ANXA5, CCL2, FABP5P11, EFHD2, HSPA5, SLAMF8, SLC39A8, NIBAN2, PLIN2, LILRB4, TFRC, IFNGR2, ANPEP, ITGAX, HLA-C, GLUL, YWHAZ,
CXCL8, VASH1, LAPTM5, VDAC1, ASPH, HNRNPA1, TOX4, S100A8, LTA4H, OLR1, TMSB10, FOS, SLC16A3, RTN4, CAPG, S100A10, SGK1, CHI3L1, ENO1, CD81, G6PD, ATP6V1B2, CD44, SLC2A3, CYP27A1,
LSP1, EML4, CD163, CTSD, SOD2, MYD88, WARS1, PEA15, HSP90AB1, HLA-DRA, ICAM1, CLEC5A, TMEM176B, RAPGEF1, ATP1A1, TGFBI, FN1, GAPDH, IFI6, ANXA1, TYMP, PLAUR, PSMA6, ACSL1, MTHFD2,
HSPA8, FTH1, PKM, CYP1B1, HLA-DRB4, ITGB2, SDC2, LHFPL2, ID2, PGAM4, LYZ, TUBB6, FPR1, APOE, SRGN, NCF2, SCGB1D1, EIF5A, NPM1, ACP5, PGD, TAGLN2, PPT1, SH3BGRL3, UBE2J1,
SERPINA1, ATP13A3, HLA-DRB3, TUBA1C, RPL8, PRDX1, LDHA, LAMP1, ANXA2, PHLDA1, HLA-B, CD52, MARCO, VCAN, TXNRD1, FBP1, RPLP1, MTND4P12, PLTP, CDKN1A, GSN, CD9, ATP6AP2, SLC7A11, EIF4G2,
CD83, EGR2, RPLP0, NFKBIA, MYOF, EIF1, RPL9P8, MAFB, H3-3B, MYADM, CTSL, CHST11, PLA2G7, DSE, NAMPT, S100A11, MFSD12

Experiment: MAF SIRNA MACROPHAGE HUMAN GSE98368 RNASEQ UP
